Gene list: MEAF6
Species: Homo sapiens
Database: Harmonizome dataset CM4AI KOLF21J CRISPRi Gene Perturbation Atlas
Description: MYST/Esa1-associated factor 6. This gene encodes a nuclear protein involved in transcriptional activation. The encoded protein may form a component of several different histone acetyltransferase complexes. There is a pseudogene for this gene on chromosome 2. Alternative splicing results in multiple transcript variants. [provided by RefSeq, Aug 2012] (NCBI Entrez Gene Database, 64769)
Set type: gene perturbation
Association: gene-gene perturbation associations by differential expression of gene A following perturbation of gene B
Measurement: gene expression by RNA-seq

Increased expression (326):
C22orf23, PAX6, ZNF365, GABRA4, CD247, MSC, TRPM5, PAQR6, CSF1, COL15A1, HSPB2, HAL, ISL1, CCDC92, POU5F2, HAO2, SOWAHD, SPAG1, PLAAT2, VEGFD, KLF4, HGD, ERICH6, C11orf42, PLSCR2,
IZUMO3, ADAD2, SLC23A1, SLC39A5, NPPC, KCNRG, CA1, REN, SLC26A4, FGL1, ASPA, DDN, FOXR1, TM4SF1, ARHGAP30, AKR1C1, CACNA2D4, FAM90A1, MGAM2, NCF4, BRINP2, GUCY2F, LGALS2, DENND6B, GALR2,
ZAP70, TMC3, SPX, PRR29, SLC22A6, FAM9C, RAMP3, PRSS22, FAM81B, GRM6, ALDH1A1, BMP5, C1orf146, PTGER3, TDRD1, ARPP21, BACH2, B3GNT4, OR51L1, CD69, DPPA3, S100A1, NT5E, FAM216B, TAS2R13,
MPL, PRDM16, R3HDML, SLC26A7, ANKRD42-DT, LMNTD1, MYL10, ZNF441, LY6H, IMPG1, GATA3, MS4A5, MSGN1, WDR93, OR9H1, NPIPB8, PGA3, C9, PLB1, BARX1, SLC2A7, CXCL13, MAP3K4-AS1, PVALEF, MINDY4B,
CFAP276, TAFA1, ALKAL1, RNF227, TENT5C, TLE7, NECTIN4, IRAG2, OTOS, CLDN16, SPATA31H1, ADGRG3, ATP2B3, ZFP3, ERAS, PLCXD3, TBX20, RAET1E, SLC22A14, OVGP1, GJA4, GPR75, TMPRSS11D, MYBPHL, LRRD1,
CHADL, DNAJC5B, SLC6A2, CARD14, ATP13A4, ACTL10, OPCML, SH3TC2, SCIMP, LEF1, OVOL3, IL5, KCNAB1, ZIC4, CD79A, CYP2F1, TNFRSF19, IRF4, VIT, IFIT2, POMC, USP26, PCDHGB1, COX6A2, RANBP3L,
CAGE1, HCLS1, LMOD3, NEDD9, BCO1, CNGB3, DNASE1L1, SAMD7, MSR1, HLA-DOB, PRR35, MAMLD1, MRAP, KRT3, GAB3, BRDT, SLC14A1, ZNF541, THTPA, BTNL9, SPANXN4, HSPA1L, MAP3K19, GOLGA6C, SLC47A2,
CLEC4D, SLCO2B1, MESP1, NAT2, ERVV-2, GPR149, LRRN4, PLA2G5, DRC1, LIF, ZPBP, VMO1, GOLGA8K, GOLGA8H, LRRC24, SIDT1, PFN2, CCNI2, ANKRD53, B4GALNT1, SYNGR4, TP63, VAV1, SDS, NT5C1B,
GPR68, PRTN3, SDR42E2, ATP10B, IDI2, SEL1L2, UFSP1, DIABLO, PSMA8, OR14A2, KCNA1, ALAD, FOSB, EPO, IER5L, SGMS2, PTGDR, NUTM2A, ABCA13, GPR179, ZPLD1, PPP1R3C, KCNK15, SLC28A1, ASCL3,
SLC51B, HTR4, GBA3, ISLR2, WNK4, FGF19, DEFB134, MMP3, C5AR2, DAND5, NR2E1, ASCL5, ICAM2, DNAH1, HSF5, MBD6, ALDH5A1, SYN1, VSTM1, MXD3, SIAE, CYP27A1, VASP, CRIPTO, ATRAID,
FAM234A, AK3, PGS1, CDC50B, LITAF, LEFTY2, WDR88, ZNF428, SEMA3B, FA2H, CMTM7, PPM1H, ZNF331, PPP1R2, DENND10, TMSB4X, PCSK5, CLC, TMEM121B, FRMPD1, SOX3, TPBG, TDRD12, EBF4, TBCD,
ADGRV1, PURG, RMI2, APMAP, CLPB, SCN2A, PRSS3, PLEKHD1, H2BC5, VSTM2B, NCR3LG1, COA6, AK8, RDH13, CFL1, ARHGAP11A, HTR2B, POLR3K, KIF6, CATSPERG, FIP1L1, UIMC1, HSD17B7, PRDX6, GRM8,
PKN3, LAMB1, KBTBD6, SRD5A1, UTRN, DAPK1, NIPSNAP3A, ZNF680, RPUSD1, SERPINB1, FBXW11, PRMT5, CUX2, CDK2AP2, BBS9, PI4KA, CLEC2L, EMILIN3, NECAB1, NAB1, AAMP, HEXA, FBXW10B, ARMC3, HYOU1,
NRBP1

Decreased expression (179):
OPLAH, CACNG5, FBXO4, AVIL, RPL37, IL11, AKR1E2, ADGRF3, TMEM253, FGF11, MLKL, CA9, ANKRD37, NSD1, GNRHR, PROB1, SAE1, SPN, GRPR, ATAD3C, TXK, GPR173, USPL1, ICAM1, FGF20,
DEFB131B, NOPCHAP1, TRAPPC14, GPRASP3, H3C1, ARC, FDXACB1, SAXO4, SPICP3, TMEM229B, SOX21, KRTDAP, USH1C, KLHL34, SMOC1, ABCC2, ITPRID1, DACT3, ACSS1, WFDC3, PRSS8, GLRB, DOCK8, PCED1A, HNRNPA0,
PPP1R14C, ALS2CL, OR52N2, ZFTRAF1, LAMA1, UBE2E2, LINS1, MYL6, RPL18, DNAAF11, LRRC27, SF3A3, NHSL1, TIPRL, RAB17, FLT4, ADGRA2, SLC44A3, ROMO1, MSH3, CEP57L1, ZNF660, TMEM81, CCDC30, CLDN20,
RPS11, DNAAF3, JAKMIP1, CADM3, MAFB, FAM3A, RPL30, CDK17, MTO1, RPLP2, POLI, GPR63, CHD1L, MT1F, UNC93B1, RPL23, DCUN1D5, DIS3L2, CRAT, ATF7IP2, COX6B1, AFTPH, RGS10, SVIL, CDC42EP4,
SMIM1, VAMP1, MBD4, SEPTIN11, NDUFA2, GPT2, CLYBL, BRPF3, RPL39, ERCC3, C17orf58, ZNF397, ATP2A2, PRKCD, COPRS, NUBPL, EAF2, MTG2, B2M, GART, RBM4, SPCS3, CHAF1B, NIBAN1, GPC1,
DCUN1D2, IMPDH2, ERBIN, PARD6B, KRT8, RPL37A, LRRC45, GXYLT2, MTHFS, USP15, NDUFB10, PSMA2, CEP170, PTMS, PSAT1, RPS14, MAD1L1, LRPPRC, SOX15, GPR137B, IGSF5, B4GALNT4, BRSK2, KMT2D, NFATC2IP,
ITSN2, PSMA4, PCLAF, SYDE1, FUT2, HMGCS1, ACBD6, CYBA, KLF3, PARP8, ADK, RAB13, PARK7, HMCN1, MYNN, PRRG2, SEMA4B, CDC14B, ACRV1, TMEM209, NFATC1, KLHDC8B, RPL28, ZMAT3, HEBP1,
ADH5, ATAT1, CHPF, LRRC17
